# HEATR6

Organism: Homo sapiens
Source: CM4AI KOLF21J CRISPRi Gene Perturbation Atlas, Harmonizome

Up-regulated genes (237):
A1CF ABHD17C ACSL1 ADH1B ADORA3 AKR1C2 ANKRD31 APOL1 ARHGAP20 ASB15 ATP2B3 AVPR1B BCL3 BMP5 C11orf24 C15orf62 C17orf58 C1orf167 C2CD4A C2orf78 C5orf52 CAMTA1 CARD18 CARS1 CASQ2
CCDC42 CCNI2 CCR3 CD164L2 CETP CFDP1 CHI3L2 CIDEA CLCA4 CLDND1 CLEC20A CNPY2 CNTFR COL6A5 COPS7A CRACR2A CTBP1 CXorf58 CYBA CYYR1 DCN DECR1 DNAJC2 DNASE1L2 EFCAB12
EFCAB3 EMCN ENPP6 ENTHD1 FABP5 FAM135B FANCG FBF1 FBXW2 FEN1 FMR1NB FOXR1 GARIN1A GBP4 GLMP GOLGA8T GPD1 GPR143 GPR149 GPR35 GPRC5A GREP1 GRIA2 GRK1 GRXCR1
H1-6 HEATR9 HES3 HLA-F HMGN2 HNRNPA0 HTD2 HYAL4 ICAM2 IFIT1B IFITM5 IGF2 IL17B IL1R2 ITGA11 ITIH2 ITPR1 KAT8 KCNA5 KCNA6 KCNK3 KCNN4 KIF4B KLHL41 KLK4
KRTAP3-3 KRTCAP3 LAMB4 LGI1 LIMK2 LNX2 LPA LRRC43 LRRD1 LY96 MAB21L4 MAD1L1 MAGEA10 MBD3L3 MCIDAS MEFV MGAT4D MIB2 MIPOL1 MMP3 MRPL23 MTNR1B MYL10 MYLK2 NDOR1
NDUFA5 NDUFAF5 NEDD8 NIPAL4 NKPD1 NLRP10 NLRP13 NLRP9 NNMT NOG NOL6 NPAS4 NPFF NPHS2 NR0B1 NUTM2B OCSTAMP OLIG1 OR10AG1 OR2T8 OR51Q1 OR52K2 OR9H1 OTP P3H3
PAGE4 PCNX2 PDYN PEAR1 PENK PGS1 PHOSPHO1 PIP PLEKHO2 POLR2I PPP1R35 PPP2R2D PRB4 PRG2 PRR35 PSG8 PSORS1C1 PTF1A PTH R3HDM2 RAB36 RAB5IF RLIG1 RNF40 RPL15
RPL3 RPS3A RPS9 RTKN SCRT1 SCRT2 SF3B5 SGCA SHCBP1L SKAP2 SLA SLC15A4 SLC25A2 SLC28A3 SLC46A2 SLC6A1 SLC6A7 SLX1B SNAPC1 SNX10 SP5 SPATA31E1 STING1 STRC SVBP
SYCE3 TAF6L TAF9B TBCD TCEAL1 TDRD10 TEX12 TEX29 TGM6 THUMPD2 TM4SF20 TMEM156 TMEM190 TMEM31 TMPRSS7 TMTC2 TNFRSF18 TPSD1 TRH TRMT10C TSPAN8 TTC24 TUBA4B UGT1A8 UGT1A9
USP44 VSIR ZAR1 ZBED6 ZBTB42 ZC3H15 ZCCHC17 ZDHHC17 ZNF319 ZNF541 ZNF697 ZSCAN4
